# calycanthine-1771

Organism: Homo sapiens
Source: Harmonizome dataset CMAP Signatures of Differentially Expressed Genes for Small Molecules
Set type: small molecule perturbation
Association: gene-small molecule associations by differential expression of gene following small molecule perturbation
Measurement: gene expression by microarray

Increased expression (96):
HLA-DPB1, ITGA10, NOS1, DMAC2, CLIC5, GAB2, PTCRA, IDS, MRS2, GIT1, SLC10A1, PRPH2, CHN2, FOLH1, GNL3L, FKBP9, CDC42BPA, SHFL, ASB13, KIF3C, NR4A3, LRP12, ZNF79, MYH14, SLC25A37,
EGFR, DST, ITGA2B, NMT1, CENPM, RNF216, SLC6A12, SCN10A, PCDH17, HBB, BMP2K, TPD52L1, METTL5, GLRX3, STK16, EHMT2, UCN, ING4, CACNG4, MAGED2, TSPAN4, RAB26, PLA2G12A, TMCO6, TBC1D29P,
KIFC1, HIRA, TP53I3, MPV17, ING1, TAOK2, HNF4A, CTIF, EFNB3, ZNF419, GTF3C2, SEZ6L, DIP2C, SDC2, PARM1, SOS1, CNMD, ZBTB7A, PTPRN2, RGS12, LILRA6, BMP8A, FAM3A, WNT16, RPS4Y1,
UBE2O, RAB36, ACTA2, PPP1CB, ELMO2, TUBB3, GNA12, NUCB1, LAIR2, SLC35A2, OPRPN, CEACAM6, SNHG3, GCKR, ARHGAP1, CPNE1, TNFRSF21, FMO2, NXPH3, PIGV, CDHR2

Decreased expression (100):
AATF, ABHD3, ABITRAM, ACSL4, ACTR8, ADAM23, ADPRM, ADRM1, AMMECR1, ANKRD36, ANKRD40, APOBR, ARID4A, ARID5A, ASCC1, ASCC3, ATXN2, BCAP31, BNIP3, CASD1, CD151, CD9, CENPQ, CEP72, CHIC2,
CHST5, CLASP1, CLUH, COMMD10, CRIPT, CTDNEP1, DBF4, DCAF10, DERL1, DGLUCY, DNAJC1, DPP3, DRD5, DSN1, EXOSC9, FERRY3, GTF2A2, H2BC12L, IFIT2, IKZF5, ITFG1, KRCC1, LINC00339, LY75, LZTR1,
MBD5, MCM10, MED17, MEX3C, MFSD12, MRFAP1L1, MRPL28, MT1H, MTHFS, MXRA8, NDE1, NIPSNAP2, NOSIP, NRBP1, PARG, PCNP, PES1, PHKG2, PIM2, PNOC, PNRC1, PRELID3B, PRKRIP1, PSENEN, PTPRCAP,
RAB4B, RPL39L, RPS6KC1, SH2D2A, SLC25A15, SLC25A28, TAF12, TMBIM4, TMEM38B, TMEM45A, TOGARAM1, TRANK1, TSPYL2, TTBK2, TTC4, UNC50, URB2, WWC3, YEATS4, YRDC, ZFYVE16, ZNF268, ZNF426, ZNHIT1, ZZZ3
